# Post-Transcriptional Cns Axonal Cpeb1 GSE92562 1

Organism: Mus musculus
Source: Enrichr library RNAseq Automatic GEO Signatures Mouse
Set type: genes differentially expressed between conditions of a GEO RNA-seq study

Up-regulated or higher (249):
Kmt2d, Rps18-ps6, Trp53bp2, Pcdh9, Tra2a, Ccser2, Tnik, Rock2, Zswim9, Gpr135, Rassf1, Gm28438, Pcdh7, Slc23a2, Mims1, Slf2, Zfat, Raver2, Kpna2, Tvp23b, Pth1r, Rai14, Col1a1, Nudt8, RP23-402O17.1,
Serpinh1, Gm12034, Dip2a, Lama4, Aph1a, Atoh8, Tmem64, Sgsm2, Prrc2a, Cdk9, Pnisr, Zswim5, Ddr2, Wdr1, Trib3, Gm42672, Aff2, Mboat2, Herc2, Plp1, Gabra2, Pawr, Bdp1, Zfp598, Ccdc61,
Il17rb, Tmem267, Aifm3, Mlst8, Gm6043, Myo7a, Pola2, Pcdhgc3, Sppl2a, Zmym3, Adarb1, Srcap, Ets1, Srrm4, Rnf38, Ppfia1, Pcsk1, Zbtb9, Frmpd4, Rftn2, Abcb4, Plxna4, Zfp369, Rdm1, Slc35b4,
Slc7a5, Klhl40, Tollip, Srbd1, Pisd, Adgrg1, Ahnak, E2f6, Lgals4, Fbxo33, Cttnbp2, Aff4, Arsb, Otud7b, Serinc3, Gm15429, Rnf122, Kif27, Dynlt1b, Lmtk2, Stc2, Rnf123, Srcin1, Glt8d1, Gm12895,
Enox2, Tmem181b-ps, Fxyd4, Rps15a, Ankrd11, Gabarapl1, Slc7a1, Rpl22, Adgrg4, Hlx, Top3a, Gm13340, Gorab, Arhgap29, Dnase1, Igsf9b, Srrm2, Slc2a3, Rps7, Hcrtr2, Pald1, Nxph4, Epc1, Iyd, Taf3,
Rps3a1, Klf13, Eno1, Mcl1, Arhgap22, Slc1a5, Ptpn11, mt-Atp8, Smg5, Gm4631, Zfp516, Pisd-ps2, Pfkm, Zfp296, Prrc2c, Ipo7, Wdfy1, Ube2o, Xylb, Cercam, Myt1, Baz2a, Bclaf1, Rpl37rt, Tmsb10,
Stxbp2, Gm42927, Cntrob, Map3k5, Stim2, Cic, Ascc3, Smc1a, Samd11, Cdh4, Pgap3, Zfp804a, Mfn1, Wscd2, Cul7, Zfp655, Gm9742, Rragd, Ptch1, Tgs1, Efemp2, Per1, Kif26b, Cp, Rad51ap2,
Gm7336, Vezt, Fgl2, Smg7, Ptprf, Septin11, Rnf13, Flna, Asb18, Hsf2bp, Ccdc136, Unc45a, Col7a1, Hps1, Sox5, D930020B18Rik, Tdg, Drc1, Kansl2, Rasal2, Gm5641, Ubap1l, Unc13a, Lpin2, Rbm25,
Zbtb35, Gm8618, Fbh1, Bcl2l13, Klf6, Sidt2, Armcx5, Fabp5, Chml, C1qtnf5, Maz, Arhgap5, Heatr3, Gm37102, mt-Nd4l, Wdr76, Etv6, Snhg11, Rtl9, Hdac5, Ecm2, Gm12896, Ndc1, Ndufa12, Rwdd2b,
Slc4a2, Slc3a2, Asph, Zim1, 4921513I03Rik, Fam117a, Erdr1x, Cadm2, Htt, Smarcd1, Tcf20, Rps13, Dnajc13, Clcc1, Polr1a, Cmtr1, Tjp1, Sap130, Nsl1, Gm13092, Anapc15, Nf1, Mob3a, Nnt

Down-regulated or lower (249):
RP23-253I14.4, P2ry14, Cep68, Tmem229b, G6pdx, Nlrx1, Ube2n, Rgs5, Ing5, Cct3, Ncoa5, Wnt3, Iqschfp, Tcerg1l, Chid1, Gla, Sh3bgrl, mt-Nd3, Sae1, Zcchc17, Tardbp, Slc9a9, Smim3, Harbi1, Tbc1d8,
Rnf223, Washc2, Rprd1a, Actr1b, Cox7a1, Rps3a3, Kpna2rt, Lmcd1, Ogfod1, Cyb5r4, Chmp2a, Nphp1, Rps13-ps1, Tuba1c, Ndufa8, Rps3a2, Ccdc97, Kpna4, Rps2-ps6, Ucp2, Actr6, Bag2, Adgrl3, Hddc3, Accs,
Lcmt1, Strap, Rpl34-ps1, Kif23, Tbcd, Sf3b6, Dcaf13, Tdg-ps, Grm4, Ttc38, Stag3, Spryd7, Mmut, H2ac13, Mrpl48-ps, Gm20474, 6820408C15Rik, Rps7-ps3, Eif4a3, Gm2956, Chn2, Ccdc87, Gapvd1, Bkgd, Acot1,
Mepce, Gpr75, Slc12a5, Ecd, Lyz2, Tmem254, Ifi44, Zfp874a, Cenpu, Rab11b, Gm10600, Ccp110, Ufd1, Atp5pb, Cfap97, Tubb5, Inpp5k, Jpt1, Ercc3, Drc2, Coa3, Fn3krp, Zfp740, Usp33, Gm16867,
4833439L19Rik, Spin2c, Hydin, Mrps7, Neurod6, Hnrnpr, Myh6, Acbd6, Mtrfr, Crabp1, Mgmt, Tm4sf1, Ttc4, Sumo1, Saal1, Rbm3, Ilf2, Gstk1, Atp5f1b, Zfp174, Rnps1-ps, Dkk3, Pml, Cmas, Ndufa12-ps,
Gas2l1, C1d, Fyttd1, Dnaja2, Cck, Prdx2, Ppcs, Gm5859, Tcaim, Thra, Rogdi, RP23-179K7.3, Prps2, Rab11b-ps2, Klhdc9, Klhl36, Irf9, Hnmt, Ide, Pgp, Echdc1, Reep6, Csgalnact2, Pcdhb8, H4c11,
Gabra1, Elp3, Xlr3b, H3f3a, Cox18, Zbtb7c, Rps2-ps10, Hnrnpa0, Cstpp1, Cetn3, Capg, Hnrnpa1, Mtmr14, Glo1, Sgce, Krr1, Supt7l, Ddx27, Capza1-ps1, Ralyl, Klk8, Arl1, Ap3m1, A130010J15Rik, Gstm4,
Tomm34, Ccdc181, Entpd4b, Vstm4, Amot, Zfp13, Tdg-ps2, Rbm45, Uba3, Sh2b1, Chtf8, Fabp7, Gls2, Sertm1, Gm14150, Slc7a11, Atp4a, Gch1, St3gal1, Matcap1, Aar2, Rbm46, Zfp128, Arf4, Pkn3,
H2af-ps2, Pold3, Cyc1, Crcp, BC022960, Papola, Gm3005, Ttc5, Gm13301, Fhod1, Oasl2, Otub2, Gm12573, Ccdc66, B3gnt4, Grin2c, Syt6, Ntf3, Ccnj, Eno1b, Xlr3a, Clec4a1, Tpgs1, Pole2, Gm6166,
Etv4, Gemin2, Tmem86b, Ciita, Skp1, Prkar1a, Slc48a1, Arhgdig, Pnkp, Mien1, Tspan6, Atp6v0c-ps2, Gm15446, Vps29, Gprc5b, Cul2, Ppil3, Gm5620, Resp18, Fam167a, Fkbp3, Abhd6, Gm3375, Mdh2

Study: GSE92562
